Experiment: BATF
Organism: Homo sapiens
Source: ChEA3 benchmark signatures
Content: genes that change after knockdown of a transcription factor in a lymphoblastoid line

Genes (600):
MAU2, BEX5, PPOX, TGM5, ADAM17, ZNF124, CA4, TRANK1, TMEM8B, FARP2, IL17RB, RNF14, C5AR1, WDR26, GPR137, AQP11, UBASH3B, NRP1, FAM53C, GRAP2, MCM6, PHF10, MCF2L2, USPL1, ZNF778,
CHTOP, PTGS2, NTAN1, TASL, BMF, SNX29, ZNF883, TENT5A, CCNA2, SUSD1, ZNF664, FBXO34, S100A4, DAP, SELENOW, RRP36, ZNF839, ADAT3, PLCL1, BIRC3, NUCLEOLIN, COPS4, ITCH, RAD50, USP3,
PRCP, HCK, ARHGEF2, ORC4, AKIP1, ENPP4, ZNF252P, COXFA4L3, CDCA8, DAD1, PTPRF, BTG2, LAX1, UGT2B7, ZNF484, HES1, VPS4A, USP22, DNA2, SIRT7, RAB37, MCM7, ZNF701, JTB, SNTB1,
WDR89, RHOU, LINC00616, GMPS, ADNP, KDM3B, RGS1, DESI2, RNF141, ATP6V1E2, CKAP2L, PDE6G, FAHD2B, LRRC31, SYNE3, DPF2, ZNF616, FAR2, ENTPD7, RINT1, TLR4, SLC39A10, RBMX, NR4A2, IFNA2,
VARS2, TRAF3, ATP6V1D, CSK, DGCR6, PHF20, CPNE5, M6PR, ZNF407-AS1, ATG14, BZW2, TIMP1, SNX1, FANCA, COX10, DACT1, CLDN15, NCAPG, RPS6KA4, EVL, DEAF1, CD48, ZCRB1, TALDO1, SLC25A28,
PARL, CEP295, DCLRE1A, TNFRSF21, HROB, PARP14, SLC25A16, SNHG1, CCAR2, ASB16, RRP9, PADI4, TIGAR, GTPBP4, PDZD8, KLHL13, TMEM185B, TPRG1L, ATP8A1, TENT5C, JCHAIN, WDR45B, NKIRAS1, STRBP, MMGT1,
MYB, MELK, B4GALT5, HHEX, TGM2, ANKRD34A, RNGTT, G6PD, LINC00174, CPNE3, ZW10, GLIS3, PATL1, PTCH1, ERCC4, PLXNB1, SACK1D, TM7SF3, IGIP, INTS15, ZNF324, FOS, SLC9A3-OT1, SUPT5H, TIGD5,
RAB43, PCDHA11, ZFYVE26, ADORA2B, CREB3L2, USP5, DHX40, HYAL3, TNF, SNAPC4, PGCKA1, PRDM1, HSPA4L, DUSP5, GTF2H3, BIRC6, SMG8, ZNF175, ATP1A1, MARF1, UCHL1, RTRAF, SNAP29, INO80D, RMDN3,
TLCD1, BKGD, IQCK, GRN, SERTAD2, GABARAPL2, SDR39U1, INTS6, C1orf198, EEF1A2, CCND3, LOC100506548, TNS3, SYNPO2L, BNIP2, AOC1, IQCB1, ZNF549, RNF167, BEND4, APPL2, NMT1, SNRNP200, APBB3, PPIL3,
PDLIM5, PHTF1, RPL39L, FANCG, BACH1, KRT18, SPOCK2, ARHGAP20, KAT8, MAP3K8, PMM1, CHAF1B, PAOX, GSDMB, IRF5, FAM185A, ZNF767P, RCC2, ARPC4, RPP25, GCDH, CLEC17A, PPWD1, IFFO1, NUP107,
DSCC1, PELI1, HARS2, NCALD, ZBTB48, ST6GALNAC5, GNAI2, SUPV3L1, FAM110A, BLM, TOMM34, ALDH2, WSB1, KIF3B, CHD4, GPKOW, MKLN1, GLA, DNAJC3-DT, ZNF611, CCDC77, WIPI1, ZNF700, CCDC27, UBE4B,
DERL1, MTRFR, EMC7, TRIB1, B3GALNT1, RRN3, ATP5F1B, VPS72, ARID5B, SNORD38A, TXLNG, NICOL1, GHDC, B4GALT4, VCP, TMEM140, CYP2J2, LAPTM5, EXO1, PRKAR2A, SLC7A11, CDH2, FAM3A, ARL2BP, NINJ2,
GAPT, RBBP8, CBX4, BTRC, ZNF804A, CDK5RAP3, DUSP6, GPR146, PKD2, NICN1, ENPP2, ARPC1A, LOC93622, HSPB1, FOCAD, KIAA1328, FAABTP, DLGAP4, PLP2, LCLAT1, RAB30, GPSM2, PLK4, WASHC1, SNORD6,
C6orf136, PTPRCAP, CTSS, ZNF845, S100A11, GUF1, SLC37A3, CD86, CGAS, CCL25, STING1, ITPRIPL2, PRXL2C, YPEL5, FCGR2B, LRRC26, WDR91, SFT2D3, C3orf38, CHST14, TRMT6, SLC25A25-AS1, EPM2AIP1, SULT6B1, LTB,
HERC4, SF3A1, OSBPL9, REXO5, PHF13, BIRC5, SLC44A2, PAK4, STAT5A, VTRNA1-1, TBC1D19, ZNF337, SLC25A46, TXNIP, DNAJB6, TIMM23, ABCA6, TMEM143, MRPL3, QRSL1, CAV1, RSU1, SKP2, NRSN2, ITPKB,
STK10, SNORA49, CCNE1, CDCA7, FLCN, DCTN1, CHMP1B, TATDN3, HYAL2, PPP1R16B, DDIAS, CCDC51, ZNF212, L3MBTL4, SIK1, RASGRP3, MMRN1, POLR3K, ANTKMT, TOR1AIP2, PNKD, NSMF, ZC3H8, PRC1, DNAJC27,
IFIT3, HERPUD1, LHFPL2, ITPR3, RFC4, CNOT11, XCL1, HDIP1, DDX55, SGK1, CDT1, RGMA, HUWE1, SH2D1A, KIAA0930, KIAA1671, TRAPPC1, ENPP5, SYTL3, JMJD8, UBE2E2, MYO5A, KLHDC3, TPRG1, TBX15,
SERPIND1, BATF, GRM8, CFDP1, NEK1, CLDND1, PAXBP1, ZFAND3, USP48, HDHD3, LGALS14, MAP3K4, CCDC138, ZNF16, JAZF1, PDE4B, MPC1, TXNDC9, ATP6AP1, HSF2, HEATR5B, WDFY4, IFITM3, ZC3H3, PARD3,
BCL2L13, SLC35F3, TRMT2A, CFD, SNX5, RGS2, IL10RB, ICAM1, EXTL2, EIF3J-DT, FNBP4, TIMD4, UVRAG, ZNF213, SLC2A5, AMDHD2, SUMF1, ELP5, PDP2, INPPL1, SEMA5A, CARD8, IMP3, ZKSCAN5, LAT2,
SNORA50C, PA2G4, EDF1, NQO1, STAG2, TST, PTK2, ENO3, ARHGAP33, ZC3H12C, ZNF680, HK2, GZMH, ANKRD13C-DT, FRS3, CEBPG, ERO1B, VPS37D, TMEM273, AURKA, LRRK2, DENND5A, HSPA5, CASP2, MAPRE3,
NUDT16L2P, PAAF1, SLC25A42, FLT3LG, PIM1, MT1F, U2AF1L4, BAIAP2, MICB, S100A10, SNX3, EPDR1, PECR, NUP42, BHLHE41, SNTB2, CLC, C2orf15, CBS, SRRT, ZBTB5, GUSBP4, IL2RG, DAAM1, GCAT,
LEMD2, H2BC5, MZT1, SLC38A1, ZFP36L1, CTNNA2, PGM3, CTSB, PAXX, ERH, AP3M2, ZBTB6, DHPS, KDM5B, RPS26P11, ARG2, OSTM1, FAAH2, S100A13, ZNF350, LIAT1, SLC25A4, PHKA1, CD200R1, UBL4A,
ILDR1, BUD13, PABPC4, PGAP1, SECISBP2, ZNF326, WRN, SLC25A44, D2HGDH, RGCC, PRPF3, SIL1, CCDC93, SPATA7, ITIH1, APOBEC3C, PRPF31, TMEM44, SNAPC5, SND1, PMS2, TAF2, CYB5R1, PTGES3L-AARSD1, LACTB2,
TGIF1, UNC50, SAXO6, WDR75, COL5A1, HJURP, ZNF79, SLC37A1, HBEGF, STARD5, DUSP1, HLA-DOB, CALR, TMEM79, ZNF784, ALOX5AP, SELL, C21orf58, ASCL1, OXSR1, HNRNPD, HEY2, PMPCA, RUMY1, TRIM32
